AB-68-SC09_0.01uM
Homo sapiens, Harmonizome dataset NIBR DRUG-seq U2OS MoA Box Gene Expression Profiles

Dose=0.01uM, Bicifadine, Norepinephrine Transporter (NET) Inhibitors;NMDA Antagonists;Serotonin Transporter (SERT) Inhibitors targeting SLC6A2, SLC6A4 (Novartis, 47953)

Link: https://pubchem.ncbi.nlm.nih.gov/compound/47953
Set type: drug perturbation
Association: gene-drug perturbation associations by differential expression of gene following drug perturbation
Measurement: gene expression by RNA-seq

Increased expression (1):
MYL6

Decreased expression (13):
MADD, CASK, YEATS2, ZNF518B, RETREG3, MTX2, SFRP1, ABL2, PLEKHO2, ABHD10, MPDU1, SIPA1L1, ZNF580
